Bosentan (hydrate)_HCT15
Homo sapiens, Harmonizome dataset Tahoe Therapeutics Tahoe 100M Perturbation Atlas

Bosentan (hydrate) perturbation in HCT15 cell line (Tahoe Therapeutics)

Set type: drug perturbation
Association: gene-drug perturbation associations by differential expression of gene following drug perturbation
Measurement: gene expression by RNA-seq

Increased expression (100):
GBE1, NPM1, GOLGA4, HSP90B1, BNIP3L, NUP58, TMF1, ERO1A, ERRFI1, PLOD2, UACA, TMTC2, DDIT4, WSB1, HERC3, RNMT, RNF24, RPL21, SLC2A3, YEATS2, HIVEP2, HELZ, RPS2, PPP1R15A, RPS12,
CDK19, MIMS1, GARS1, UBA6, P4HA1, PRELID2, FHIP1A, MTHFD2, EGLN1, HSP90AB1, PEX3, INSIG2, RPS3, OGA, ZNF654, RIOK3, HNRNPDL, BTAF1, EPRS1, RNF145, PDK3, ANKRD36, RUNX1, NEBL, LUC7L3,
FAM162A, RBPJ, PRKRIP1, COG6, KMT2E, ATF4, ASNS, FAM13A, USP37, DNAJC3, SRRM1, ZNF638, RPS18, ANKRD12, FOXO3, NAMPT, ZFC3H1, TENT2, ABCA5, HILPDA, BOD1L1, RPL3, SPAG9, MAP2K1, TTC3,
SH3GL1, ZNF292, ENO1, MINDY2, KDM7A, ARRDC3, RPL37A, PSAT1, CEP152, SRP54, CTDSPL2, GYS1, ESYT2, PGM3, CCNL1, VEGFA, HERPUD1, ZNF160, UBA5, ANKRD11, SLC35F5, MKRN1, TAC4, FBXO42, BIRC3

Decreased expression (100):
- FAT1 (FAT atypical cadherin 1)
- GAPDH (glyceraldehyde-3-phosphate dehydrogenase)
- AHNAK (AHNAK nucleoprotein)
- HSP90AA1 (heat shock protein 90 alpha family class A member 1)
- PTMA (prothymosin alpha)
- LOC112694756 (uncharaterized LOC112694756)
- PKM (pyruvate kinase M1/2)
- PABPC1 (poly(A) binding protein cytoplasmic 1)
- TPM4 (tropomyosin 4)
- KRT8 (keratin 8)
- TXNRD1 (thioredoxin reductase 1)
- KRT18 (keratin 18)
- TENM3 (teneurin transmembrane protein 3)
- TMSB10 (thymosin beta 10)
- HSPA5 (heat shock protein family A (Hsp70) member 5)
- EZR (ezrin)
- NFAT5 (nuclear factor of activated T cells 5)
- HNRNPA2B1 (heterogeneous nuclear ribonucleoprotein A2/B1)
- SCD (stearoyl-CoA desaturase)
- VCL (vinculin)
- FHIT (fragile histidine triad diadenosine triphosphatase)
- EGR1 (early growth response 1)
- UBE2E2 (ubiquitin conjugating enzyme E2 E2)
- MED13L (mediator complex subunit 13L)
- APBB2 (amyloid beta precursor protein binding family B member 2)
- ARF4 (ARF GTPase 4)
- PATJ (PATJ crumbs cell polarity complex component)
- ACTN4 (actinin alpha 4)
- MKI67 (marker of proliferation Ki-67)
- ACTG1 (actin gamma 1)
- FUS (FUS DNA/RNA binding protein)
- SERINC5 (serine incorporator 5)
- FRMD5 (FERM domain containing 5)
- ANXA2 (annexin A2)
- IMMP2L (inner mitochondrial membrane peptidase subunit 2)
- LRBA (LPS responsive beige-like anchor protein)
- MSI2 (musashi RNA binding protein 2)
- PRRC2B (proline rich coiled-coil 2B)
- POTEF (POTE ankyrin domain family member F)
- HDLBP (high density lipoprotein binding protein)
- POLR2A (RNA polymerase II subunit A)
- WWOX (WW domain containing oxidoreductase)
- EXOC4 (exocyst complex component 4)
- TCF12 (transcription factor 12)
- FAF1 (Fas associated factor 1)
- CCND1 (cyclin D1)
- SPIDR (scaffold protein involved in DNA repair)
- ANKRD17 (ankyrin repeat domain 17)
- ZNRF3 (zinc and ring finger 3)
- HOXB3 (homeobox B3)
- DCBLD2 (discoidin, CUB and LCCL domain containing 2)
- ANK3 (ankyrin 3)
- RRBP1 (ribosome binding protein 1)
- TUBB (tubulin beta class I)
- RAB7A (RAB7A, member RAS oncogene family)
- LPP (LIM domain containing preferred translocation partner in lipoma)
- SLC38A2 (solute carrier family 38 member 2)
- EIF4G3 (eukaryotic translation initiation factor 4 gamma 3)
- APP (amyloid beta precursor protein)
- GNB1 (G protein subunit beta 1)
- CD2AP (CD2 associated protein)
- AGAP1 (ArfGAP with GTPase domain, ankyrin repeat and PH domain 1)
- SUMF1 (sulfatase modifying factor 1)
- PHLDA1 (pleckstrin homology like domain family A member 1)
- TBC1D4 (TBC1 domain family member 4)
- CADPS (calcium dependent secretion activator)
- FTH1 (ferritin heavy chain 1)
- HMGA1 (high mobility group AT-hook 1)
- TPT1 (tumor protein, translationally-controlled 1)
- NQO1 (NAD(P)H quinone dehydrogenase 1)
- DDX17 (DEAD-box helicase 17)
- KPNB1 (karyopherin subunit beta 1)
- SLC12A2 (solute carrier family 12 member 2)
- DLG1 (discs large MAGUK scaffold protein 1)
- NF1 (neurofibromin 1)
- ZFHX3 (zinc finger homeobox 3)
- RNF213 (ring finger protein 213)
- CUX1 (cut like homeobox 1)
- TAS2R14 (taste 2 receptor member 14)
- CTNND1 (catenin delta 1)
- SPRED2 (sprouty related EVH1 domain containing 2)
- ARF1 (ARF GTPase 1)
- RNF43 (ring finger protein 43)
- ACACA (acetyl-CoA carboxylase alpha)
- DSCAM (DS cell adhesion molecule)
- NT5DC3 (5'-nucleotidase domain containing 3)
- TUBA1B (tubulin alpha 1b)
- SQSTM1 (sequestosome 1)
- LSR (lipolysis stimulated lipoprotein receptor)
- CTBP2 (C-terminal binding protein 2)
- NDRG1 (N-myc downstream regulated 1)
- EHBP1 (EH domain binding protein 1)
- SH3BP4 (SH3 domain binding protein 4)
- RAD21 (RAD21 cohesin complex component)
- ARL6IP1 (ARL6 interacting reticulophagy regulator 1)
- KRT19 (keratin 19)
- ANKHD1 (ankyrin repeat and KH domain containing 1)
- PRKDC (protein kinase, DNA-activated, catalytic subunit)
- TRAPPC9 (trafficking protein particle complex subunit 9)
- MYO9A (myosin IXA)
